Organism: Homo sapiens
Source: Enrichr library LINCS L1000 Chem Pert
Set type: genes differentially expressed after treatment with a drug or compound
Resource: https://clue.io/

Up-regulated or higher (119):
- AASS (aminoadipate-semialdehyde synthase)
- ADAMTS8 (ADAM metallopeptidase with thrombospondin type 1 motif 8)
- ADCY2 (adenylate cyclase 2)
- ADCYAP1 (adenylate cyclase activating polypeptide 1)
- ADH5 (alcohol dehydrogenase 5 (class III), chi polypeptide)
- AGBL5 (AGBL carboxypeptidase 5)
- ALDOB (aldolase, fructose-bisphosphate B)
- AMACR (alpha-methylacyl-CoA racemase)
- AMZ2 (archaelysin family metallopeptidase 2)
- ANKRD12 (ankyrin repeat domain 12)
- AP2S1 (adaptor related protein complex 2 subunit sigma 1)
- APMAP (adipocyte plasma membrane associated protein)
- ARID5A (AT-rich interaction domain 5A)
- ASRGL1 (asparaginase and isoaspartyl peptidase 1)
- AURKA (aurora kinase A)
- BBLN (bublin coiled coil protein)
- BBS4 (Bardet-Biedl syndrome 4)
- BMP15 (bone morphogenetic protein 15)
- BSPRY (B-box and SPRY domain containing)
- C11ORF48
- C11orf71 (chromosome 11 open reading frame 71)
- C2CD5 (C2 calcium dependent domain containing 5)
- C5 (complement C5)
- CALM3 (calmodulin 3)
- CAPZA2 (capping actin protein of muscle Z-line subunit alpha 2)
- CASP5 (caspase 5)
- CBLL1 (Cbl proto-oncogene like 1)
- CCDC59 (coiled-coil domain containing 59)
- CCL25 (C-C motif chemokine ligand 25)
- CCNT2 (cyclin T2)
- CD40 (CD40 molecule)
- CD81 (CD81 molecule)
- CDC14B (cell division cycle 14B)
- CDHR1 (cadherin related family member 1)
- CEP104 (centrosomal protein 104)
- CEP68 (centrosomal protein 68)
- CFH (complement factor H)
- CLN3 (CLN3 lysosomal/endosomal transmembrane protein, battenin)
- CLU (clusterin)
- CNTN1 (contactin 1)
- COG4 (component of oligomeric golgi complex 4)
- COL1A1 (collagen type I alpha 1 chain)
- COL8A2 (collagen type VIII alpha 2 chain)
- DBH (dopamine beta-hydroxylase)
- DCAF10 (DDB1 and CUL4 associated factor 10)
- DDX28 (DEAD-box helicase 28)
- DECR1 (2,4-dienoyl-CoA reductase 1)
- DGCR6L (DiGeorge syndrome critical region gene 6 like)
- DICER1 (dicer 1, ribonuclease III)
- DR1 (down-regulator of transcription 1)
- DTL (denticleless E3 ubiquitin protein ligase adapter)
- DVL1 (dishevelled segment polarity protein 1)
- EDA (ectodysplasin A)
- EHD2 (EH domain containing 2)
- EIF3M (eukaryotic translation initiation factor 3 subunit M)
- EIF5 (eukaryotic translation initiation factor 5)
- ENSA (endosulfine alpha)
- EP300 (EP300 lysine acetyltransferase)
- EPOR (erythropoietin receptor)
- ERLIN1 (ER lipid raft associated 1)
- FAM13B (family with sequence similarity 13 member B)
- FBL (fibrillarin rRNA 2'-O-methyltransferase)
- FBLN1 (fibulin 1)
- FBXL12 (F-box and leucine rich repeat protein 12)
- FUT6 (fucosyltransferase 6)
- GREM2 (gremlin 2, DAN family BMP antagonist)
- GRID2 (glutamate ionotropic receptor delta type subunit 2)
- GRTP1 (growth hormone regulated TBC protein 1)
- HBB (hemoglobin subunit beta)
- HCRTR2 (hypocretin receptor 2)
- HEMK1 (HemK methyltransferase 1, mitochondrial release factors N(5)-glutamine)
- HHLA1 (HHLA1 neighbor of OC90)
- HLA-DRA (major histocompatibility complex, class II, DR alpha)
- HNRNPA3 (heterogeneous nuclear ribonucleoprotein A3)
- HOMER2 (homer scaffold protein 2)
- HSP90B1 (heat shock protein 90 beta family member 1)
- HSPH1 (heat shock protein family H (Hsp110) member 1)
- IGFBP3 (insulin like growth factor binding protein 3)
- JUN (Jun proto-oncogene, AP-1 transcription factor subunit)
- KCNJ12 (potassium inwardly rectifying channel subfamily J member 12)
- KHDC4 (KH domain containing 4, pre-mRNA splicing factor)
- KIF15 (kinesin family member 15)
- LOXL1 (lysyl oxidase like 1)
- MAIP1 (matrix AAA peptidase interacting protein 1)
- MELK (maternal embryonic leucine zipper kinase)
- MIA2 (MIA SH3 domain ER export factor 2)
- MNAT1 (MNAT1 component of CDK activating kinase)
- MPC2 (mitochondrial pyruvate carrier 2)
- MSX1 (msh homeobox 1)
- NPM1 (nucleophosmin 1)
- NPM3 (nucleophosmin/nucleoplasmin 3)
- NREP (neuronal regeneration related protein)
- PAX4 (paired box 4)
- PHGDH (phosphoglycerate dehydrogenase)
- PLCE1 (phospholipase C epsilon 1)
- POLG2 (DNA polymerase gamma 2, accessory subunit)
- PRCP (prolylcarboxypeptidase)
- PTK2B (protein tyrosine kinase 2 beta)
- PTMA (prothymosin alpha)
- REG1CP (regenerating family member 1 gamma, pseudogene)
- RFC2 (replication factor C subunit 2)
- RFX1 (regulatory factor X1)
- RITA1 (RBPJ interacting and tubulin associated 1)
- RNH1 (ribonuclease/angiogenin inhibitor 1)
- SNCA (synuclein alpha)
- SPEN (spen family transcriptional repressor)
- STIMATE (STIM activating enhancer)
- STX1A (syntaxin 1A)
- STXBP2 (syntaxin binding protein 2)
- TBC1D1 (TBC1 domain family member 1)
- TM9SF3 (transmembrane 9 superfamily member 3)
- TMEM97 (transmembrane protein 97)
- UBE2C (ubiquitin conjugating enzyme E2 C)
- UBQLN2 (ubiquilin 2)
- VWA7 (von Willebrand factor A domain containing 7)
- ZNF132 (zinc finger protein 132)
- ZNF586 (zinc finger protein 586)
- ZWINT (ZW10 interacting kinetochore protein)
- ZXDB (zinc finger X-linked duplicated B)

Down-regulated or lower (81):
ABCA6, ABHD5, ABI2, ACAD8, ADAR, AFF1, ANK2, AQP1, ARHGDIA, ATF4, ATP9A, ATXN2L, AUP1, BABAM2, BCAR3, BCKDHB, CALCB, CAPN9, CARTPT, CBX8, CD3E, CD82, CDC14B, CDK10, CFAP410,
CHIC2, CHRNG, CMA1, COPS8, CRX, CTDSP2, CTNNA1, CTSD, DAXX, DCAF7, DCTN1, DDR1, DDX3X, DPY19L2P2, DUSP22, EGFR, EGLN1, ESRRA, FOXG1, GAP43, GAR1, GCLC, GPRASP3, GRB10, HBS1L,
HLA-DMA, HLA-DRA, HOXD10, ICOS, IFRD2, IGF2R, IKBKB, KYAT3, LAMA3, LINC01565, MAPKAPK2, MPC1, MTCL1, MYDGF, NTRK2, NUS1P3, PTPN14, RABEPK, RBM6, RECK, RPS6KA1, SHC1, TIMM17B, TJP1, TLE1,
VPS26C, YRDC, ZMYM2, ZNF593, ZNF821, ZNF83

Set: CPC006 HCT116 6H-b675700.cdx-0.04
